BRD-K74656131
Homo sapiens, Harmonizome dataset LINCS L1000 CMAP Chemical Perturbation Consensus Signatures

Set type: small molecule perturbation
Association: gene-small molecule associations by differential expression of gene following small molecule perturbation
Measurement: gene expression by L1000 assay

Increased expression (171):
SHOC2, RADX, ANKRD49, TBCC, FABP4, PKN2, INSM1, USP33, C10orf88, BCL10, COPB1, WDR47, CTR9, YIPF4, VCPKMT, TM2D3, SLC6A2, GHR, HMGCS2, ZDHHC13, GAA, IMPA1, GTF2B, ZDHHC17, LIG4,
RB1CC1, KNG1, UBE2D3, MYOZ2, ABCA8, TDG, ETAA1, MACO1, CPB2, SYK, DNAJC6, PRP4K, RBM12B, ATXN3, SLC16A7, SMG1, VPS4B, HPS5, MYH7, TBCCD1, FPGT, KCTD9, CEP152, FABP1, DICER1,
BNIP3L, TRIM23, TOB1, ACSL4, C6, ATP5PB, HCCS, LGALS4, CRLF3, SLC33A1, COX7A1, JAM2, TMED5, VPS8, RECK, FUBP1, SIRT4, ACAP2, ASS1, DMTF1, GABARAPL2, EMC2, VBP1, HESX1, LY96,
CASP3, FRYL, DACT1, COLEC11, TTR, INHBE, ACTR10, TGDS, CMKLR2, CEPT1, IL1R2, LRRC2, TMEM70, IL1RAP, KIN, HTR2A, SREK1IP1, KCNK2, BLZF1, C6orf62, SDF2, MYH1, YPEL5, SLC4A1AP, MYNN,
PLA2G2A, BBS10, RMC1, VASH2, DNAJB14, SUPT7L, LIN7C, TRAPPC2, PLSCR1, CLCC1, ACTA2, DAB2, LAMTOR3, PDE2A, AGXT, SPSB1, CEP170, UBE2W, TAF7L, TSG101, ZCCHC10, SLC10A3, RNF34, ZBTB11, PROX1,
GFOD1, FKBP14, ACSL1, MARK3, CRP, NR2C1, MYLK3, BCAS2, ANTXR1, NARF, RANBP9, POLR3F, TMEM168, GPN3, SPINK1, EIF4A2, BCAP29, PAPSS2, ITGA9, SIVA1, PAGE1, ABCG5, RNF7, MIR22HG, CSRP3,
CCL24, PCK1, TIPARP, HSPA13, CDH13, C8G, TBX2, NAA35, PLA2G1B, GOLGA5, CNIH4, CA3, TMEM59, CA4, ELP4, PANK3, TMEM41B, RMDN1, PID1, BTAF1, UGT2B4

Decreased expression (222):
SLC11A2, EML3, SCRN1, PRSS23, ZNF384, RELB, NCR3, TRIM17, SALL2, ALDH3B1, ITGA3, SETDB1, DNM1, DDR1, PKP4, ARHGEF17, B3GAT3, NOL6, PDZK1IP1, TFAP4, TLCD3A, TNFSF12, TRAPPC9, GPR162, DPAGT1,
SMG7, PLEKHG3, LIMD2, BECN1, TCIRG1, PHLDB1, TMEM121, PAX8, TSKU, TNFRSF1A, HDAC9, ACBD4, LDOC1, C11orf21, CYP24A1, SIK3, AKR1B1, IGHMBP2, BARX1, NRSN2, ROM1, SETD1A, SNU13, DNAJC11, RPRM,
MVB12B, ALG12, NME4, APBA2, ZBED1, MLLT11, PDLIM4, PHB2, ANXA1, NFKB2, FBRS, TNF, SLC1A6, TMEM258, CD37, NOL9, GALE, MINDY1, PDE4D, CHD1L, LDHB, ACP6, SHARPIN, ADGRE5, OSGIN1,
SYDE1, KIR3DL3, WDR74, MLST8, HDGF, ALG8, DCLK1, GTF2IRD1, B4GALNT1, PLIN2, HDC, CD207, FASLG, PUM3, UCHL1, RNPEPL1, SELPLG, NIPSNAP1, KANK2, AJAP1, BMP4, ZC3H4, CD3G, ANP32A, JHY,
IL2RB, UBXN1, MCM7, NXN, ALDH3A1, HSPA1A, TSC22D4, HNRNPUL1, ZNF467, CDCP1, MRPS2, KCTD14, IGF2BP1, DECR2, S100A10, PIGQ, DHRS12, H2AX, CCDC106, NDUFS8, S100A11, CHMP4A, LAMA5, ZNF239, A4GALT,
PARP3, VPS37C, ENO2, KIR2DL1, SLC39A1, MRPS34, APEX1, ATAD3A, GABRB2, SLC25A6, CTBP2, KAT7, SNF8, FOXN1, PNKP, SEMA4C, PMEL, ALK, PI15, C22orf46P, GDF2, CD40LG, HAAO, HS1BP3, CORO7,
CLCF1, EGOT, EFEMP2, INAVA, GATA2, TAPBPL, CPNE7, FBL, TP53, PBX1, PLAAT4, GPRC5C, IL4R, CD8A, PPP1R26, RIN1, EMP3, EPN3, PYCR1, MYO10, EVL, BMP7, TMC5, GIP, ATXN10,
PDE4A, JADE2, ZNF544, DNAAF5, SLC29A1, GPR3, BIN2, ARL4C, CTNNBIP1, FMNL1, MIPEP, PRUNE1, NAA80, MLPH, CSF3R, SRRM2, SPEN, TSPOAP1, MAZ, TMEM132A, HSD17B14, C2CD2, ITGAM, GGTLC2, SIPA1,
GFOD3P, REEP2, TNFRSF14, SPG21, CCDC86, FGD1, PAAF1, TRIP6, REPIN1, TACSTD2, CNP, LTBR, LY6E, ABL1, SRM, TNIK, TIMM22, KLRB1, PLEKHB1, DPH2, RASGRP1, SNX27
